Gene list: Aldh1a2 KO mouse GSE43578 sample 3125
Species: Mus musculus
Database: Enrichr library Gene Perturbations from GEO
Study: GSE43578
Set type: genes differentially expressed after knockdown, knockout, mutation or overexpression of the named gene
Resource: http://www.ncbi.nlm.nih.gov/geo/

Up-regulated or higher (351):
1700001L05Rik, 1810010H24Rik, 4632404H12Rik, 4930466F19Rik, 4930578G10Rik, 4933409K07Rik, A2m, Abcc9, Abcg1, Abhd18, Acat1, Acp6, Adamts6, Adamts9, Adgrl4, Adm, Adra2b, Adss1, Aga, Airn, Ak8, Akr1b10, Akr1e1, Alas2, Aldh1a2,
Aldh1a3, Aldh1l2, Aldh6a1, Aldoart1, Aldoc, Ankrd12, Ankrd37, Anxa2, Arhgap29, Arhgef25, Armh4, Arrdc3, Arsa, Atp1b2, B130024G19Rik, Bbs2, Bgn, Bhlhe40, Bhlhe41, Bicral, Bmf, Bmp4, Bnip3, C1ql1, Ca12,
Ca9, Cacna1h, Calcoco1, Cav1, Ccdc171, Ccl3, Ccng2, Cd59a, Cd59b, Cdc42ep3, Cdk19, Chac1, Ciart, Clcn3, Copz2, Cox4i2, Cox6b2, Coxfa4l2, Cped1, Cpne5, Cpt1c, Crebrf, Crnde, Crym, Ctla2a,
Ctso, Cwc22, Cyb5r2, Cyp11a1, Ddit3, Ddit4, Depp1, Dgka, Dlg4, Dmbx1, Dnm1, Dubr, Edil3, Eef2k, Egln1, Egln3, Eif2s3y, Eif4ebp1, En2, Eno2, Epas1, Epb42, Epor, Erbb4, Ero1a,
Erv3, Esyt1, Ezh1, F830001A07Rik, Fabp3, Fam114a1, Fam162a, Fam78a, Fbxl20, Fgf10, Fgf11, Fggy, Flt1, Fnip1, Foxo3, Frem2, Fxyd1, Gabre, Galk1, Gdap10, Gdpd3, Gem, Glipr2, Gm13375, Gm2192,
Gm21953, Gm266, Gm2a, Gm3892, Gm3893, Gm5617, Gnao1, Gpr50, Gpt2, Grhpr, Grina, Gstk1, Gstz1, Hacl1, Hbb-b1, Hbb-bt, Hebp1, Hexa, Hif3a, Hivep2, Hk1, Hk2, Hmcn1, Hmox1, Hsd3b6,
Htra1, Idua, Ier3, Ift25, Igfbp2, Igfbp3, Inhca, Itgb5, Itpr2, Kbtbd11, Kcna6, Kcne3, Kcnj2, Kdm3a, Kdm5b, Kdm7a, Kel, Khnyn, Kif21b, Kit, Klhl24, Krt19, Lama4, Lgi1, Lmntd2,
Lrrc17, Lyz2, Maff, Malat1, Mbnl2, Mettl27, Mgarp, Mgst3, Mir100hg, Mir130a, Mir15a, Mir15b, Mir18, Mir181b-1, Mir181b-2, Mir19a, Mir218-1, Mir382, Mpp2, Mrpl23, Mt1, Mt2, Muc2, Myo1e, Nabp1,
Naga, Ndrg1, Ndrg2, Nedd4, Nfatc4, Nmrk1, Nrbp2, Nrn1, Nxph4, Ogdhl, Otx2, P4ha1, P4ha2, Papss2, Parm1, Pax5, Pck2, Pcmtd2, Pcx, Pdcd4, Pde4a, Pde4b, Pde7b, Pdk1, Pdk2,
Pdp1, Perp, Pf4, Pfkfb3, Pfkl, Pfkp, Pgm2, Phxr4, Phyhd1, Pik3ip1, Pitx1, Pkhd1l1, Plac1, Plag1, Plekha2, Plekhn1, Plet1, Plk2, Plod1, Plod2, Postn, Ppbp, Ppil6, Ppp1r14a, Ppp1r3c,
Prelid2, Prl2c3, Prl2c5, Prl3d2, Prl3d3, Prl4a1, Prl5a1, Prl7a1, Prl8a2, Prss35, Ptprm, Pxmp4, Pycr1, Pygl, Rab15, Rab25, Rad51b, Rad9b, Rapgef5, Raver2, Rbm48, Rcn3, Renbp, Rgs5, Rhd,
Rnf213, Ror1, Rora, Rpp25, Rps19-ps3, Rps23rg1, Rras, Serpinb6b, Serpinb9e, Sesn2, Sgcd, Six1, Slc16a3, Slc22a21, Slc2a12, Slc37a4, Sat2, Slc38a3, Slc38a5, Slc44a2, Slc6a15, Slc6a9, Slc7a11, Slc7a3, Smarca2, Smtnl2,
Snai2, Snord116, Sorcs3, Sostdc1, Sox18, Sparcl1, Spidr, Sptb, Srr, Stab1, Stag3, Stc1, Stc2, Steap2, Tac2, Tanc2, Tbl2, Tbx4, Tenm2, Tet2, Tfap2b, Tgfbi, Tgm2, Tmc4, Tmco6,
Tmem132c, Tmem184a, Tmem255a, Tmem45a, Tnfaip3, Trappc6a, Trib3, Trpc1, Trpm4, Twist2, Uckl1, Upp1, Usp11, Uty, Vegfa, Vill, Vldlr, Vwa5a, Wipi1, Ypel3, Zcwpw1, Zdhhc1, Zfp395, Zim1, Zmym6

Down-regulated or lower (249):
2210408I21Rik, 4930453N24Rik, Aass, Acot7, Adh1, Aen, Afp, AI504432, Aif1l, Ap1s3, Apba2, Aph1b, Apoa1, Apoa2, Apob, Apoc2, Apom, Arg1, Arrdc4, Arsb, Atg5, Atp1b1, B4galnt2, Bop1, Brsk2,
Btbd10, C130023O10Rik, C2cd2l, Ca3, Ca7, Casp8, Ccdc198, Ccdc25, Ccl19, Ccne1, Celsr2, Chga, Chrna3, Cideb, CK137956, Cldn2, Clic6, Cltrn, Cpa5, Crabp2, Crcp, Crmp1, Csn3, Ctsh, Cubn,
Cxcl13, Cpn1, Cyp51, Cyyr1, Dach1, Dapl1, Dbx1, Dcun1d5, Ddx21, Dhcr24, Dleu7, Dmrt2, Dnajb11, Dpp4, Dpysl4, Draxin, Dtx4, Elavl3, Elovl2, Epha3, Exosc9, Fam181a, Fap, Fgb, Fgf18,
Fgfbp3, Fgg, Folr1, Foxf1, Gabrb3, Gja5, Glo1, Glp1r, Glt1d1, Gng3, Gprin1, Gtf3c6, H1f2, H1f3, H2bc8, H3c15, H4c11, Hdhd3, Hgh1, Hnf1b, Hnf4a, Hoxa1, Hoxa5, Hoxb1, Hoxb4,
Hoxc5, Hpdl, Hsd11b2, Hsd17b2, Hsd17b7, Hsph1, Idi1, Ina, Itih2, Jakmip2, Kbtbd8, Klb, Krt5, Lgals2, Lhx1, Lipo1, LOC102634490, Lrrn4, Lrig1, Lrrc4, Lrrn1, Ltv1, Lyset, Lyve1, Map1a,
Megf9, Meox1, Meox2, Metrn, Mettl1, Mfsd2a, Minar2, Mir219a-2, Mphosph10, Mphosph6, Mreg, Mrs2, Msmo1, Mtfp1, Myf5, Nagpa, Ndn, Ndp, Ndufaf4, Nepn, Nes, Neto2, Neurod4, Nhp2, Nkrf,
Nkx2-9, Nkx3-1, Nol10, Nova1, Npl, Nr1h5, Nrcam, Nxf3, Olig2, Osr1, Pax1, Pax6, Pcbd1, Pcsk9, Pdss1, Phox2b, Pik3r3, Pinx1, Pkia, Pla2g12b, Pla2g4c, Pla2g7, Plbd1, Pmm2, Rbp4,
Pou3f4, Ppp2r2c, Ptprz1, Pus7l, Raet1a, Raet1b, Raet1e, Rarb, Rasl11a, Rel, Rfx6, Rnf144b, Rnf225, Rnu1b6, Rny1, Rrp12, Rrs1, Rtn4ip1, Rwdd2b, S100g, Scg3, Scube2, Tdh, Sec14l2, Serpinf2,
Setd1b, Sfrp5, Sh3bgrl2, Shisa3, Slain1, Slc13a4, Slc16a12, Slc16a13, Slc23a1, Slc2a2, Slc7a8, Slfn8, Slitrk6, Snora44, Snora73a, Snora73b, Snord118, Snord3a, Snord53, Snrpa1, Sox1, Stra6, Syt11, Taf9b, Tcf15,
Tfcp2l1, Them6, Tmem150a, Tmem267, TMEM28, Tppp3, Trap1a, Trf, Trmt6, Trmt61a, Trp53i11, Tsen15, Tshz1, Ttpa, Ttpal, Ttr, Unc5a, Utp18, Vaultrc5, Vil1, Vsnl1, Xlr5a, Zfp961, Zfp979
